Organism: Homo sapiens
Source: ChEA3 benchmark signatures
Content: genes that go down after a single transcription factor is knocked out, knocked down or overexpressed (GEO study)

Genes (351):
BBS2, KCNE3, RAB8B, GNPDA2, PDK1, MNDA, FAM110C, ANTXR1, CD52, RAB2B, GBP2, FGB, SGTB, APH1B, LY96, MIR192, CD109, MIR568, COG5, ZFC3H1, TMPRSS11E, CTH, IFT56, CIART, SLC15A3,
ZMYM2, WIPF2, DYRK1B, VAMP4, CCDC28A, AGL, MOCS1, PROM2, INTU, CARF, ASB7, GBP7, MGST2, KANSL1L, FOXO1, PIAS3, NT5E, LCE3A, CDC40, UBE2H, GPT2, DGKA, SNORD38A, SP100, PRXL2C,
NEDD9, TERF2IP, TFDP2, MND1, FOXN3, EGR1, FAM171B, LIX1L, NADK2, PGAP1, KDM3A, GSTM5, LRRC61, DHX40, ZCCHC24, MAPRE2, RHOB, KIFAP3, PIM3, FADD, ZMYM5, NQO2, PLEKHN1, H1-0, IFIT3,
IFI27, FAM114A1, DNAL1, SLC27A1, HSCB, PRXL2A, PRKAR2B, MEX3A, LGALS3BP, TRIM2, ALDH1L2, HOXB13, NBR1, RNY1, SLC68A1, GPC4, TTC23, PRSS8, SLC6A9, MIR22, THAP2, LIPA, MIR20A, DHRS7, PFKP,
GPR75, HOOK3, CRADD, SLC7A11, ANGPTL7, MAST4, ACOT2, PLCD1, ZBTB7A, TUT4, AMOT, MAF1, SLC7A7, DUSP1, IFI44, ERBB3, PDCD4, VPS33B, GZF1, CFAP69, MGAT4A, BCAT1, CAMK2N1, DAPK1, BTG2,
MYO6, ZC3H6, CWF19L2, SIKE1, NAPB, TXNDC16, EID3, SNRK, ARHGAP6, BET1, SH3YL1, RBL2, TTC3, ACP6, SRR, SNORA2C, UBN2, LYSMD3, PROSER3, UFL1, WIPI1, ORAI3, KHNYN, HAVCR2, DYNC2LI1,
SNORD58B, TEC, IGFBP5, CYP27A1, CAVIN2, RCOR2, NEK1, TRMT61B, ARFGAP3, FAM13A, MSRB2, MIRLET7D, PTPN13, SNX1, PPM1K, SNORA28, DNAAF6, GRAMD1A, SFMBT2, EGR2, CMBL, DRAM2, OAS3, PHF21A, PCMTD1,
RAB30, IFT74, CTXN1, CROT, PEX1, CCNG2, GPNMB, OAS2, PCMTD2, YPEL5, CLIP3, MXD4, KIZ, HYLS1, ARID4B, DDIT4, PJVK, WBP2, TCP11L2, BCAS3, KDM5B, PRR13, MAST3, FOLH1, H1-2,
SFXN4, ATG2A, GDPD3, ULK2, CENPC, MASP1, JARID2, LRIG2, ARHGAP29, MIR186, HERPUD1, PLA2G6, PLIN3, CLYBL, SNORA2B, HYAL1, GSAP, RAB39B, PNRC1, ARHGAP18, ARHGAP12, VWA5A, SMARCA2, MBD5, KIF3A,
SP140, CDC14B, PXMP4, CTSO, TBCEL, FYCO1, IFNA13, FBXL20, KLF8, IFITM3, INPP5K, PFKM, MEGF10, GAB1, PRKRA, OGN, LDAF1, KDM7A, SCCPDH, TOB1, PLAG1, ERO1B, FAH, CREBRF, XPA,
LPIN1, RPGRIP1L, CHAC1, HP, USP18, ZFYVE1, GPBP1L1, DDT, MIR466, RMND5A, IFT81, RIGI, NDRG2, POLD4, ZFAND6, MIR100, CHRDL2, PDGFRA, BBS4, BTC, UPRT, FZD7, HIBCH, STX5, EXD2,
POF1B, SAMD9L, STOM, SNORD68, SESN3, CFLAR, NMRK1, PLEKHA5, EZH1, RTP4, GGPS1, METTL27, SEC14L4, USP11, LCORL, PNPLA8, INPP1, GHR, POLR1HASP, CCNT2, CCL5, RB1, MPV17L, ALG2, FBXO36,
DTX3, H1-10, PCK2, CCDC18, CCPG1, SELENBP1, RANBP9, YPEL2, TICAM1, ATG4C, YPEL3, B4GALT3, BICRAL, SERINC5, AMN1, AKAP7, PITPNC1, CARD6, IL33R, IL1R1, RNF125, DAPP1, CHD6, ABCC3, MRPS21,
RABGAP1L, GATD1, DHX57, RPGR, RASA1, TMCO6, DBP, MAP3K1, SNORA23, SLC17A5, RORC, KLHL24, CYP39A1, GOLPH3L, CNOT8, CPQ, PDE4A, CALCOCO1, SNORD35A, SHOX2, MBLAC2, FZD2, ARHGEF12, SENP7, MFSD6,
ABCD1

Experiment: IRF9 OE HUMAN GSE50002 CREEDSID GENE 1663 DOWN
